Gene set: LJP008 HA1E 24H-GSK-1059615-3.33
Species: Homo sapiens
Database: Enrichr library LINCS L1000 Chem Pert
Set type: genes differentially expressed after treatment with a drug or compound
Resource: https://clue.io/

Up-regulated or higher (91):
ABR, ACTA2, ADGRF5, ANK3, APLP2, AREG, ARMCX1, ASMTL, ASPN, ATP9A, CALML5, CAMLG, CCNG2, CDCA4, CDK19, CDKN1A, CEACAM6, COL10A1, COL3A1, CYTH1, DACH1, DDB2, DEPP1, DOCK9, DUSP6,
EDN1, EIF4B, ETV1, F2R, F2RL1, FBN1, FLNB, FOXN3, FOXO4, GADD45B, GDF15, GNB5, GREM1, H2BC8, HDAC6, HEBP1, HES1, HOPX, HOXA5, HOXC6, HSD17B11, IGBP1, INSM1, INSR, IRS2,
KLHL23, LIG1, LIMS1, LMO2, MFAP2, MLPH, MTA1, MUM1, N4BP2L1, NONO, NOP53, PBX1, PDP1, PHF3, PHIP, POSTN, PPP1CB, PROM1, QARS, RBM3, RPS6KA5, SAT1, SFRP4, SLC25A14, SLC25A6,
SLC5A6, SOX4, SULF1, SWAP70, SYNE2, TBC1D8, TGFB1I1, THBS4, TMEM204, TMSB15A, TNFSF10, VCAN, WDR13, WEE1, ZBTB18, ZNF277

Down-regulated or lower (143):
- KLF4 (KLF transcription factor 4)
- KRT14 (keratin 14)
- P3H2 (prolyl 3-hydroxylase 2)
- SRPRB (SRP receptor subunit beta)
- STAT1 (signal transducer and activator of transcription 1)
- NDRG1 (N-myc downstream regulated 1)
- KCNMA1 (potassium calcium-activated channel subfamily M alpha 1)
- TMED10 (transmembrane p24 trafficking protein 10)
- IGFBP2 (insulin like growth factor binding protein 2)
- HSPA6 (heat shock protein family A (Hsp70) member 6)
- WNT5A (Wnt family member 5A)
- CD24 (CD24 molecule)
- KLK11 (kallikrein related peptidase 11)
- CCL2 (C-C motif chemokine ligand 2)
- P4HA2 (prolyl 4-hydroxylase subunit alpha 2)
- MSLN (mesothelin)
- KRT4 (keratin 4)
- DHCR24 (24-dehydrocholesterol reductase)
- MFSD1 (major facilitator superfamily domain containing 1)
- PDLIM4 (PDZ and LIM domain 4)
- ICAM1 (intercellular adhesion molecule 1)
- TMEM100 (transmembrane protein 100)
- BNIP3 (BCL2 interacting protein 3)
- CFB (complement factor B)
- TNC (tenascin C)
- MUC16 (mucin 16, cell surface associated)
- SELENBP1 (selenium binding protein 1)
- IGL (immunoglobulin lambda locus)
- PGK1 (phosphoglycerate kinase 1)
- TCTN1 (tectonic family member 1)
- MAL (mal, T cell differentiation protein (MAL blood group))
- CXCL8 (C-X-C motif chemokine ligand 8)
- PFN2 (profilin 2)
- PPIC (peptidylprolyl isomerase C)
- BHLHE41 (basic helix-loop-helix family member e41)
- S100A11 (S100 calcium binding protein A11)
- CDH6 (cadherin 6)
- TMEM45A (transmembrane protein 45A)
- SLC2A1 (solute carrier family 2 member 1)
- STC2 (stanniocalcin 2)
- DDIT4 (DNA damage inducible transcript 4)
- CD47 (CD47 molecule)
- IL32 (interleukin 32)
- SDC2 (syndecan 2)
- EGLN3 (egl-9 family hypoxia inducible factor 3)
- TNFRSF11B (TNF receptor superfamily member 11b)
- RAB5C (RAB5C, member RAS oncogene family)
- KRT5 (keratin 5)
- NAT1 (N-acetyltransferase 1)
- ADAMTS1 (ADAM metallopeptidase with thrombospondin type 1 motif 1)
- PAX8 (paired box 8)
- COXFA4L2 (cytochrome c oxidase hypoxia associated subunit FA4L2)
- PEG10 (paternally expressed 10)
- PEA15 (proliferation and apoptosis adaptor protein 15)
- TPD52L1 (TPD52 like 1)
- PGAM1 (phosphoglycerate mutase 1)
- AQP3 (aquaporin 3 (Gill blood group))
- C3 (complement C3)
- PGM1 (phosphoglucomutase 1)
- SLC7A5 (solute carrier family 7 member 5)
- MAOB (monoamine oxidase B)
- ODC1 (ornithine decarboxylase 1)
- CRELD2 (CRELD disulfide isomerase 2)
- COL9A3 (collagen type IX alpha 3 chain)
- PPP1R3C (protein phosphatase 1 regulatory subunit 3C)
- JCHAIN (joining chain of multimeric IgA and IgM)
- AOC1 (amine oxidase copper containing 1)
- ASS1 (argininosuccinate synthase 1)
- S100A9 (S100 calcium binding protein A9)
- MSMO1 (methylsterol monooxygenase 1)
- P4HA1 (prolyl 4-hydroxylase subunit alpha 1)
- ADM (adrenomedullin)
- TNFRSF12A (TNF receptor superfamily member 12A)
- CRYAB (crystallin alpha B)
- BACE2 (beta-secretase 2)
- IPO13 (importin 13)
- HMGCS1 (3-hydroxy-3-methylglutaryl-CoA synthase 1)
- PLOD2 (procollagen-lysine,2-oxoglutarate 5-dioxygenase 2)
- CA12 (carbonic anhydrase 12)
- INSIG1 (insulin induced gene 1)
- CTSZ (cathepsin Z)
- TNFAIP3 (TNF alpha induced protein 3)
- AK4 (adenylate kinase 4)
- SDC4 (syndecan 4)
- TFRC (transferrin receptor)
- CXCL6 (C-X-C motif chemokine ligand 6)
- PTGDS (prostaglandin D2 synthase)
- CCL20 (C-C motif chemokine ligand 20)
- CADM1 (cell adhesion molecule 1)
- HAPLN1 (hyaluronan and proteoglycan link protein 1)
- LCN2 (lipocalin 2)
- FOLR1 (folate receptor alpha)
- ACAT2 (acetyl-CoA acetyltransferase 2)
- MAF (MAF bZIP transcription factor)
- KRT13 (keratin 13)
- SERPINE2 (serpin family E member 2)
- PRKCA (protein kinase C alpha)
- BAX (BCL2 associated X, apoptosis regulator)
- LMO4 (LIM domain only 4)
- LEF1 (lymphoid enhancer binding factor 1)
- ITM2A (integral membrane protein 2A)
- SCRG1 (stimulator of chondrogenesis 1)
- PRDX4 (peroxiredoxin 4)
- CAV1 (caveolin 1)
- SERPINA5 (serpin family A member 5)
- KLK10 (kallikrein related peptidase 10)
- IGFBP3 (insulin like growth factor binding protein 3)
- ID4 (inhibitor of DNA binding 4)
- SERPINA1 (serpin family A member 1)
- LOC100505650
- FAM162A (family with sequence similarity 162 member A)
- YIF1A (Yip1 interacting factor homolog A, membrane trafficking protein)
- CX3CR1 (C-X3-C motif chemokine receptor 1)
- CLCA1 (chloride channel accessory 1)
- SCD (stearoyl-CoA desaturase)
- ALOX5 (arachidonate 5-lipoxygenase)
- WFDC2 (WAP four-disulfide core domain 2)
- DHRS2 (dehydrogenase/reductase 2)
- CXCL1 (C-X-C motif chemokine ligand 1)
- S100A10 (S100 calcium binding protein A10)
- PCOLCE2 (procollagen C-endopeptidase enhancer 2)
- NEFL (neurofilament light chain)
- HSPB8 (heat shock protein family B (small) member 8)
- KCNJ16 (potassium inwardly rectifying channel subfamily J member 16)
- IGFBP6 (insulin like growth factor binding protein 6)
- FGFBP1 (fibroblast growth factor binding protein 1)
- S100A1 (S100 calcium binding protein A1)
- KCNJ15 (potassium inwardly rectifying channel subfamily J member 15)
- MUC5B (mucin 5B, oligomeric mucus/gel-forming)
- ITIH5 (inter-alpha-trypsin inhibitor heavy chain 5)
- IGFBP4 (insulin like growth factor binding protein 4)
- SLC2A6 (solute carrier family 2 member 6)
- QPRT (quinolinate phosphoribosyltransferase)
- CDH2 (cadherin 2)
- PKM (pyruvate kinase M1/2)
- SLC16A3 (solute carrier family 16 member 3)
- GALNT14 (polypeptide N-acetylgalactosaminyltransferase 14)
- S100A8 (S100 calcium binding protein A8)
- ENO1 (enolase 1)
- SSR1 (signal sequence receptor subunit 1)
- IGFBP5 (insulin like growth factor binding protein 5)
- NFKBIA (NFKB inhibitor alpha)
- TRIM29 (tripartite motif containing 29)
